Gene set: Influenza A_mouse_lung, 4 days post-infection_GSE57452_microbe:311
Species: Mus musculus
Database: Enrichr library Microbe Perturbations from GEO
Study: GSE57452
Set type: genes differentially expressed after infection
Resource: http://www.ncbi.nlm.nih.gov/geo/

Up-regulated or higher (401):
Card19, Arln, Atp5mj, Resf1, A530040E14Rik, Coxfa4l3, AB124611, Abr, Acod1, Adam8, Agbl5, AI607873, Aif1, Alox5ap, Anxa1, Apobec1, Arpc3, Arpc5, Arrdc3, Asprv1, Atf3, Atox1, Atp5f1e, Atp5me, Atp5mg,
Atp5mk, Atp6v1g1, Atp8b4, AW112010, Basp1, Bcl2a1a, Bcl2a1d, Bcl2l1, Bhlhe40, Bst2, Btg2, C3, C3ar1, C5ar1, Casp1, Casp4, Ccl2, Ccl22, Ccl3, Ccl4, Ccl5, Ccl6, Ccl9, Ccr1, Ccr5,
Ccrl2, Cd14, Cd274, Cd300ld, Cd300lf, Cd33, Cd44, Cd52, Cd63, Cd68, Cd69, Cd86, Cdkn1a, Cers6, Cfb, Chi3l1, Cldn25, Clec4a3, Clec4d, Clec4e, Clec7a, Cln3, Cnih4, Cops9, Cox17,
Cox6b1, Cox7a2, Cox7b, Cpeb2, Cript, Csf1, Csf2rb, Csf3r, Cst3, Cstb, Ctla2a, Ctsl, Ctss, Ctsw, Ctsz, Cxcl10, Cxcl15, Cxcl2, Cxcl3, Cxcl9, Cxcr2, Cyba, Dclre1c, Ddit3, Ddx60,
Dgat1, Dusp1, Dynlt1a, Dynlt2b, Egr1, Egr2, Eif2ak2, Ell2, Eloc, Entpd1, Epsti1, Ets2, Fabp5, Fbxl5, Fcer1g, Fcgr1, Fcgr3, Fcgr4, Fgl2, Fos, Fosb, Fpr2, Ftl1, Fxyd5, G0s2,
Gadd45a, Gadd45b, Gbp11, Gbp2, Gbp4, Gbp5, Gbp7, Gbp9, Gcnt2, Gda, Gdap10, Gla, Glrx, Gm10684, Gm12250, Gm13363, Gvin2, Gm4832, Gm5148, Gm5150, Cstdc4, Rpl32l, Lilrb4b, Gpnmb, Gpr171,
Gpr65, Grina, Gsr, Gzma, Gzmb, H1f2, H2-Q6, H2az1, Hcar2, Hdc, Herc6, Hmgb2, Hp, HPVC-PS, Ifit3b, Ier3, Ifi205, Ifi27l2a, Ifi30, Ifi44, Ifi47, Ifih1, Ifit1, Ifit2, Ifit3,
Ifitm1, Ifitm2, Ifitm3, Ifitm6, Ifng, Igsf6, Il13ra1, Il1a, Il1b, Il1r2, Il1rn, IL1F9, Inhba, Irf1, Irf7, Irgm1, Irgm2, Isg15, Isg20, Jak2, Jaml, Klra2, Klrb1b, Klrg1, Lamp2,
Laptm4a, Lcn2, Lgals3bp, Lgmn, Lilra6, Lilrb4a, Lipg, Litaf, Lmnb1, LOC100038947, Lrg1, Lst1, Ly6c1, Ly6a, Lyn, Lyz1, Lyz2, Malsu1, Map1lc3b, Mapkapk2, Marcks, Mcemp1, Mdm2, Mgp, Micos10,
Milr1, Mir22, Mir692-1, Mmp12, Mmp8, Mmp9, Ifi211, Mpeg1, Mreg, Mrgpra2a, Mrpl33, Ms4a4c, Ms4a6b, Ms4a6c, Ms4a6d, Msrb1, Mx1, Mx2, Mxd1, Myo1f, N4bp1, Nampt, Ndufa1, Ndufb7, Ndufc2,
Ndufs4, Nfil3, Nfkbia, Nfkbiz, Nkg7, Nlrp3, Npc2, Nt5c3, Nudt4, Oas1a, Oas2, Oas3, Oasl1, Oasl2, Osm, P2ry13, Parp12, Parp14, Pde7b, Pfdn5, Pglyrp1, Phf11a, Phf11d, Picalm, Pilra,
Pla2g7, Plac8, Plaur, Plbd1, Plek, Pnp, Pnp2, Pomp, Ppbp, Ppt1, Pram1, Prpf38a, Psma2, Psma3, Psma5, Psma7, Psmb8, Psmb9, Psme2, Ptafr, Ptgs2, Ptp4a1, Ifi213, Pygl, Ifi209,
Rab7, Rab8b, Retnlg, Rgs1, Rgs16, Rigi, Rn4.5s, Rnf115, Rnf149, Rnf19b, Rnf213, Snord3a, Snord3b4, Rpl17, Rpl34-ps1, Rpl9, Rps12, Rps24, Rps27a, Rps27rt, Rsad2, Rtp4, S100a10, S100a11, S100a4,
S100a6, S100a8, S100a9, Saa3, Sar1b, Sat1, Sdcbp, Sec61g, Selplg, Sem1, Serpinb6b, Sgms2, Siglece, Skap2, Sla2, Slamf7, Slc15a3, Slc16a3, Slc20a1, Slc3a2, Slc7a11, Slfn1, Slfn2, Slfn4, Slfn8,
Slpi, Smox, Snap23, Snora31, Snord104, Spcs1, Spp1, Sppl2a, Srgn, Ssh2, Stat2, Stk38l, Tap1, Tarm1, Tex30, Tgfbi, Tgif1, Tgm2, Tgtp1, Thbs1, Themis2, Tigit, Timm23, Tlr13, Tlr2,
Tmbim4, Tnf, Tnfaip3, Tomm7, Tra2b, Trafd1, Trappc1, Trem1, Trem3, Trib1, Trim30a, Trim30d, Tspan13, Txn1, Tyrobp, Uqcrh, Usp18, Wfdc17, Wfdc21, Xaf1, Xcl1, Xist, Zbp1, Zfand5, Zfp36,
Znhit1

Down-regulated or lower (199):
Dctn5, Hnrnpa1, Bank1, Prg4, Scgb3a1, S1pr1, Idh3g, Arf3, Trp53, Pdrg1, Gatad2b, Bpifa1, Satb1, Hsp90ab1, Eif4g2, Mark2, Ddx21, Gm5643, Hey1, Snora44, Rpl4, Eif4b, Mef2c, Map3k1, Prps2,
C1qc, Spop, Dnajc7, Mtss1, Ube2j1, Ddx5, Plet1, Rtcb, Ear12, Rps15, Dnajc9, Cdc123, Taf15, Ripor2, H2-DMb2, Scarna17, Eif2s3x, Arhgdib, Dnaja1, AY036118, Dpysl2, Hnrnpa2b1, Thy1, Smc3, Canx,
Add3, Srpk1, Lbh, Nop53, Eif5b, Fli1, Rac2, Ing1, Cd2, Hnrnpab, Snord49b, Ik, Cd79a, Bhlhe41, Lef1, H2-Ob, Cd3g, Hp1bp3, Fbl, Luc7l3, Ei24, Anp32b, Ltb, Fcmr, Cd19,
Anp32e, Hnrnph3, Rhoa, Ear10, Septin9, Rpl8, Snord35b, Top2b, Ldb1, Baz1b, Alox15, Atic, Cxcl13, Dgka, Selenow, Hnrnpu, Clca1, Msn, Prrc2c, Chp1, Gm8580, Hspd1, Scgb3a2, Wfdc2, Tmem11,
Arhgef1, Pax5, Sh3bp5, Ets1, Cd81, Pdcd4, Rpl6, Srsf5, Iglc3, Cd8b1, Tmem39a, Bpifb1, Ptp4a2, Prkacb, Ptp4a3, Ikzf1, Il4i1b, Kbtbd11, Scgb1a1, Sfpq, Fam50a, Snord32a, Fam78a, Eef2, Tubb5,
Nfatc3, Ssrp1, Cd79b, Lamtor2, Nudc, Hnrnpf, Acbd3, Ccm2, Reg3g, Cnot1, Gimap1, Kif21b, Anp32a, Serbp1, Swap70, Stip1, Cd37, Ccnd2, Idh1, Cbr2, Fn1, Bub3, Chd4, Ddx46, Cnot3,
Pabpc1, Creb1, Bcl11a, Gtf2i, Rbm17, Rag1, Cd55, Eif3a, Mns1, Cyb561a3, Sh3kbp1, Tnfrsf13c, Tcf7, Hnrnpa3, Jak1, Smurf2, Itga6, Rrs1, Nol8, Eif3b, Gimap4, Eeig1, Tpr, Cyp2f2, Hsp90b1,
Fkbp4, Hba-a1, Mtf2, Pcmtd1, Set, St13, Fam3c, Cgnl1, Hspa8, Eif3f, Tmod3, Aldh1a1, Rs5-8s1, Rpl18, Znhit6, Rbm25, Hnrnpul2, Hsph1, Akap8, Ear1, Cd3e, Chd3, St6gal1, Ubap2
